Gene list: Gefitinib_NCI-H1792
Species: Homo sapiens
Database: Harmonizome dataset Tahoe Therapeutics Tahoe 100M Perturbation Atlas
Description: Gefitinib perturbation in NCI-H1792 cell line (Tahoe Therapeutics)
Set type: drug perturbation
Association: gene-drug perturbation associations by differential expression of gene following drug perturbation
Measurement: gene expression by RNA-seq

Increased expression (100):
CD44 NAMPT FNDC3B AKAP12 RBM39 GOLGA4 USP34 KDM2A PCBP2 HIVEP2 SIPA1L1 HSP90AB1 GPRC5A SMAD3 TRIO ELL2 MYC RICTOR ABL2 NEDD4L AKAP13 SERPINE1 ATP13A3 EEF2 SPAG9
GRB10 PABPC1 SIK3 EFNA5 SOD2 KYNU VMP1 NR3C1 TFPI KMT2C NAV2 PPFIBP1 NPC1 TBC1D8 RAB1A AKAP9 BASP1 ITGB1 APLP2 HIF1A FAM107B RUNX1 OSMR LDHA PALM2AKAP2
COPA ANXA2 YME1L1 RBMS3 OGA PRRC2C IL1R1 CTNND1 NFAT5 TNNC1 NIPBL DSCAM HUWE1 SEC31A HNRNPA1 SEC24A ECE1 COG5 MBNL1 ARIH1 WAC RB1CC1 DOCK5 UBA6 SRP54
EXT1 SEC23A VEGFA ZSWIM6 JMJD1C MAP4K4 RAP1B KIF5B EIF4G2 CHD1 OS9 TGM2 KDM3A CAMK2D PICALM RAB8B KLF6 HELZ P4HA1 NCOA7 FAM13A WWTR1 AHR SBF2 HNRNPC

Decreased expression (100):
- TMSB10 (thymosin beta 10)
- CDH13 (cadherin 13)
- ITPR1 (inositol 1,4,5-trisphosphate receptor type 1)
- NRG1 (neuregulin 1)
- MAML3 (mastermind like transcriptional coactivator 3)
- MEF2A (myocyte enhancer factor 2A)
- HMGA2 (high mobility group AT-hook 2)
- DPYD (dihydropyrimidine dehydrogenase)
- HSPA5 (heat shock protein family A (Hsp70) member 5)
- SERPINE2 (serpin family E member 2)
- RPLP1 (ribosomal protein lateral stalk subunit P1)
- ZMYND8 (zinc finger MYND-type containing 8)
- MECOM (MDS1 and EVI1 complex locus)
- IGFBP3 (insulin like growth factor binding protein 3)
- TIMP1 (TIMP metallopeptidase inhibitor 1)
- WSB1 (WD repeat and SOCS box containing 1)
- ZNF804A (zinc finger protein 804A)
- SYT1 (synaptotagmin 1)
- CAMK1D (calcium/calmodulin dependent protein kinase ID)
- RPL35A (ribosomal protein L35a)
- MTSS1 (MTSS I-BAR domain containing 1)
- APBB2 (amyloid beta precursor protein binding family B member 2)
- LRMDA (leucine rich melanocyte differentiation associated)
- RAI14 (retinoic acid induced 14)
- TPT1 (tumor protein, translationally-controlled 1)
- ABCA6 (ATP binding cassette subfamily A member 6)
- FAM20C (FAM20C golgi associated secretory pathway kinase)
- SUMF1 (sulfatase modifying factor 1)
- KCTD16 (potassium channel tetramerization domain containing 16)
- KCNMA1 (potassium calcium-activated channel subfamily M alpha 1)
- OXR1 (oxidation resistance 1)
- PTGIS (prostaglandin I2 synthase)
- TIMP3 (TIMP metallopeptidase inhibitor 3)
- PAPPA (pappalysin 1)
- NPAS2 (neuronal PAS domain protein 2)
- IFI6 (interferon alpha inducible protein 6)
- ENOSF1 (enolase superfamily member 1)
- FBN1 (fibrillin 1)
- RPL34 (ribosomal protein L34)
- CLMP (CXADR like cell adhesion molecule)
- PSD3 (pleckstrin and Sec7 domain containing 3)
- RPS29 (ribosomal protein S29)
- TMTC1 (transmembrane O-mannosyltransferase targeting cadherins 1)
- DIAPH2 (diaphanous related formin 2)
- SCD (stearoyl-CoA desaturase)
- ITGB3 (integrin subunit beta 3)
- ANK3 (ankyrin 3)
- FTL (ferritin light chain)
- RAD51B (RAD51 paralog B)
- EFCAB13 (EF-hand calcium binding domain 13)
- ANTXR2 (ANTXR cell adhesion molecule 2)
- AHNAK (AHNAK nucleoprotein)
- BMPR2 (bone morphogenetic protein receptor type 2)
- MAGI2 (membrane associated guanylate kinase, WW and PDZ domain containing 2)
- CACNA2D1 (calcium voltage-gated channel auxiliary subunit alpha2delta 1)
- CDK14 (cyclin dependent kinase 14)
- THSD4 (thrombospondin type 1 domain containing 4)
- ENO2 (enolase 2)
- PTPRB (protein tyrosine phosphatase receptor type B)
- ANXA10 (annexin A10)
- PDE4D (phosphodiesterase 4D)
- NAV1 (neuron navigator 1)
- PRRX1 (paired related homeobox 1)
- CMIP (c-Maf inducing protein)
- GLIS3 (GLIS family zinc finger 3)
- CFAP96 (cilia and flagella associated protein 96)
- WARS1 (tryptophanyl-tRNA synthetase 1)
- COL7A1 (collagen type VII alpha 1 chain)
- RABGEF1 (RAB guanine nucleotide exchange factor 1)
- PRSS23 (serine protease 23)
- SAMD9 (sterile alpha motif domain containing 9)
- RPS19 (ribosomal protein S19)
- BCAS3 (BCAS3 microtubule associated cell migration factor)
- CP (ceruloplasmin)
- S100A6 (S100 calcium binding protein A6)
- SUPT3H (SPT3 homolog, SAGA and STAGA complex component)
- BTG1 (BTG anti-proliferation factor 1)
- FN1 (fibronectin 1)
- DCN (decorin)
- MX2 (MX dynamin like GTPase 2)
- TGFB1 (transforming growth factor beta 1)
- NLRP1 (NLR family pyrin domain containing 1)
- PLCB1 (phospholipase C beta 1)
- TFPI2 (tissue factor pathway inhibitor 2)
- PFKFB4 (6-phosphofructo-2-kinase/fructose-2,6-biphosphatase 4)
- ARL4C (ARF like GTPase 4C)
- NAV3 (neuron navigator 3)
- BMERB1 (bMERB domain containing 1)
- RPL31 (ribosomal protein L31)
- PYGL (glycogen phosphorylase L)
- SGIP1 (SH3GL interacting endocytic adaptor 1)
- CFAP20DC (CFAP20 domain containing)
- GLCCI1 (glucocorticoid induced 1)
- LGALS3 (galectin 3)
- CUX1 (cut like homeobox 1)
- GNB1 (G protein subunit beta 1)
- CREB3L2 (cAMP responsive element binding protein 3 like 2)
- STXBP5 (syntaxin binding protein 5)
- RIGI (RNA sensor RIG-I)
- PRG2 (proteoglycan 2, pro eosinophil major basic protein)
